Organism: Homo sapiens
Source: Enrichr library LINCS L1000 Chem Pert
Set type: genes differentially expressed after treatment with a drug or compound
Resource: https://clue.io/

Up-regulated or higher (35):
- GPATCH1 (G-patch domain containing 1)
- SERPINA6 (serpin family A member 6)
- BCAM (basal cell adhesion molecule (Lutheran blood group))
- PLEKHH3 (pleckstrin homology, MyTH4 and FERM domain containing H3)
- XBP1 (X-box binding protein 1)
- PPID (peptidylprolyl isomerase D)
- CDV3 (CDV3 homolog)
- DTNA (dystrobrevin alpha)
- TBC1D1 (TBC1 domain family member 1)
- HNF4A (hepatocyte nuclear factor 4 alpha)
- TAF7L (TATA-box binding protein associated factor 7 like)
- ZFAND5 (zinc finger AN1-type containing 5)
- CACNA1I (calcium voltage-gated channel subunit alpha1 I)
- GPC4 (glypican 4)
- IDH2 (isocitrate dehydrogenase (NADP(+)) 2)
- ACSF2 (acyl-CoA synthetase family member 2)
- OPCML (opioid binding protein/cell adhesion molecule like)
- IFT81 (intraflagellar transport 81)
- PTPN13 (protein tyrosine phosphatase non-receptor type 13)
- CALM1 (calmodulin 1)
- PPP2R5B (protein phosphatase 2 regulatory subunit B'beta)
- C11orf71 (chromosome 11 open reading frame 71)
- ATP8B2 (ATPase phospholipid transporting 8B2)
- PRCP (prolylcarboxypeptidase)
- CRH (corticotropin releasing hormone)
- ADCK2 (aarF domain containing kinase 2)
- KIF5C (kinesin family member 5C)
- CCDC59 (coiled-coil domain containing 59)
- HIGD2A (HIG1 hypoxia inducible domain family member 2A)
- GLUL (glutamate-ammonia ligase)
- HAVCR1 (hepatitis A virus cellular receptor 1)
- IQCH (IQ motif containing H)
- GGA2 (golgi associated, gamma adaptin ear containing, ARF binding protein 2)
- NUDT7 (nudix hydrolase 7)
- ATP2B4 (ATPase plasma membrane Ca2+ transporting 4)

Down-regulated or lower (55):
ZNF586, TOR1A, HLA-DRA, ALDH9A1, ZPBP, INPP1, PIGB, BBIP1, PFKL, TMEM258, GRN, ZNF93, CSH1, SIRAL2, ZNHIT1, FKBP4, MTCL1, NT5DC2, CTSE, EGR1, ZRSR2, CPOX, BCAT2, ZNF839, CROCC,
POLR1HASP, TSPAN4, SMNDC1, ARHGEF9, LYRM1, ZP2, EML3, NALF2, RAB31, ZNRF4, IL1B, VIPAS39, BACE2, C2, DERA, GABRQ, SKIC2, HNRNPH2, PPWD1, FEV, ZZEF1, CLEC1B, ALDOA, ZNF84, AOX1,
GAPDH, ZYX, APEH, AURKA, PAK6

Gene set: CPC002 VCAP 6H-cinobufagin-10.0
